Experiment: NCOA2 KO MOUSE GSE41558 CREEDSID GENE 46 DOWN
Species: Mus musculus (genes given as human orthologs)
Database: ChEA3 benchmark signatures
Content: genes that go down after a single transcription factor is knocked out, knocked down or overexpressed (GEO study)

Genes (326):
APP, DCTN2, FNDC3B, LRRC2, IL5, IGFBP7, CST3, TECRL, COMT, CSF1R, GABARAP, GASK1B, FDX1, SSR3, HSPA5, CNIH1, NRP1, ITM2A, FABP4, PTMA, TSPAN13, MFAP4, TCEAL9, MYL6, RPLP1,
SPARC, CAV1, TMED2, ATF5, MYOM2, SERPINH1, RPS9, PCP4L1, MANF, RNLS, SERPING1, EI24, H3-3B, RPS7, ANKRD1, RPL9, RPS4X, RPL36AL, REEP5, CASQ2, FSTL1, RPL13A, ANGPTL4, RPL27A, RPS5,
ROMO1, SNRNP27, TTR, CRISPLD2, TMEM163, MARCKS, RPL4, RABAC1, RPL10A, EDF1, TJP1, PAICS, SCP2, MYBPC3, RBMS1, RPS26, PARM1, CSRP3, GSN, RPS27L, SERINC3, LDB3, DSP, TXLNB, RPS12,
RPL23, RPS15A, DMPK, TMA7, LAPTM4B, RPL17, OBSCN, MMP2, BGN, JPT1, RPL18A, TTLL1, GJA1, GRB14, SFR1, ATP5IF1, P4HB, TMSB4X, CRIP1, RAP1B, COL1A2, RPS11, ANGPT1, EIF4A2, STARD10,
EEF1A1, RPS23, SNRPE, NPM1, FAM174B, HEXA, EIF3F, HMGN1, RPL19, SRSF5, TUBA1A, HSPB6, FGF12, TTN, GSTO1, RPL5, MFGE8, MYL4, ETS1, GSTP1, PEBP1, SMYD2, PLPP3, RPL27, PABPC4,
TMEM86A, PDIA3, RPS29, RPL34, DAZAP2, NDRG4, MRPS6, PDLIM4, SPRYD7, PYGB, MORF4L2, PXDN, CAV2, MGP, RACK1, CD34, RPL37A, PDGFRB, TMEM182, SERF2, MYL9, PTGR3, WNK1, FABP5, DNAJB9,
DDX5, HACD1, HINT1, PDK4, RPL21, KDELR2, RPLP0, COL3A1, GAS1, RPS27A, DUSP1, RPL18, SELENOP, ITM2B, RPS13, MYBPHL, NREP, FABP1, PFKM, ANXA5, CPE, MRPS16, RPL7, DKK3, RPL35,
LHFPL6, RFTN1, TMCO1, TWF2, CCDC80, HIGD2A, RPL26, HNRNPK, COL4A2, HRC, CLEC2D, DPYSL2, TPPP3, RPS28, NID1, DDX3X, IRX3, COX7A2L, RPS10, NRTN, RPL13, CAPNS1, FUCA2, RPL22L1, MGLL,
APLNR, NUDT8, GPX3, RPL14, NSFL1C, NACA, RPL32, EEF1B2, RPS2, PPP2R1A, TRIM63, DPT, TAX1BP3, GMPR, VDAC2, RPS24, PTPRM, GRN, ATP5F1E, RPL35A, TMSB10, EHD4, CISH, NPPA, CAV3,
STT3B, ANTXR2, DHRS7C, PPIB, CASQ1, MYL7, MAP7D1, RBP7, PAIP2, HSP90B1, BTG1, SPARCL1, SLC47A1, GNG11, RPSA, SPTSSA, COX7A1, PAM, RPL3, NEDD4, COL4A1, EEF1A2, PPP1R14C, SPTAN1, RPL8,
RNASE4, ART3, ACTN2, PPIC, ART1, NDUFS6, CAVIN2, NAA20, RPL36A, MRPL12, HTRA1, PPIA, ATP5PF, ALB, MAP1LC3A, RPL24, FKBP3, EIF3K, RPL6, FAU, RPL15, SLN, SMPX, PABPC1, NAA38,
LUM, CLIP4, PPP2R3A, RPL23A, IFITM3, NDUFA11, DAD1, CALR, ANKRD23, CDC42EP3, RGS5, MLF1, SOX18, RPS20, ERO1A, ATP5MK, RPL28, COL6A2, RPL38, RPS14, LPIN1, RRAD, MTUS2, NDUFB6, MRPS28,
NEBL, LAMP2, RPS21, RPL10, EEF2, ATP1A1, FKBP9, ADPRHL1, EIF3E, TMOD1, ACTA1, RPS17, ARPC3, RPS8, APOE, EIF3G, VIM, DCN, NME2, BRI3, AQP1, RPL36, CLU, FOS, RPS15,
DYNLRB1
